CPC001 HA1E 24H-BRD-K62310379 (fluticasone propionate)-10.0
Homo sapiens, Enrichr library LINCS L1000 Chem Pert

Set type: genes differentially expressed after treatment with a drug or compound
Resource: https://clue.io/

Up-regulated or higher (29):
ABCA1 ADH5 ADRA2A ADRA2B ALOX5AP AMDHD2 ARFIP1 ARID5B BTBD2 CCL5 CENPE CLASP2 CLCNKB CYP1A2 DGCR6L EHMT1 ELP4 FRS2 GABBR1 GOLPH3 LGI1 NOP14-AS1 NUDT7 OSBPL7 PRAMEF11
SLC5A6 SMC4 TRIM13 UFM1

Down-regulated or lower (62):
AAGAB ABCA5 ACO2 ACSBG1 ACSF2 AGPAT3 AGPAT4 AKT1 ALDH7A1 ANKRA2 ANXA2P2 AP1M2 AP3S2 APLNR APMAP ARHGAP28 ASAP2 ATP9B BCAT1 BCAT2 BLZF1 CALU CD68 CDC14B CDKN2D
CHD5 CHST10 CRLF1 DLEC1 DMAC2 DPF2 DPT DPYD DRAM1 ENPP1 FGA FOXM1 GAPDH GTF2E2 GZMK HOMER2 IL6ST KHDRBS3 LAMA1 LAX1 MROH9 NR3C1 NUBP2 PLEKHH3 PODNL1
POU3F2 PXMP2 RHOV STAMBP SYT1 SYT11 TAOK2 TGFB2 TMEM230 ULK2 YRDC ZNF821
